Gene set: LJP008 A375 24H-AZ20-1.11
Species: Homo sapiens
Database: Enrichr library LINCS L1000 Chem Pert
Set type: genes differentially expressed after treatment with a drug or compound
Resource: https://clue.io/

Up-regulated or higher (36):
AHR ALCAM ATF3 CDKN1A COMP DBT DDB2 FAM107A GATA6 GBP2 GOLGA4 GRB14 GSN GSTA4 IGFBP3 KLF6 KYNU MAFF MCL1 ME2 MVP MYOF NT5E PAPSS2 PCK2
POLD4 PRAF2 PROM1 REEP5 RIOK3 SCYL3 SGMS1 TOX3 TSC22D1 UBE2J1 UFM1

Down-regulated or lower (32):
ADCY9, AKR1C1, AKR1C2, AKR1C3, ANXA3, BPI, CD24, CDKN1C, CEACAM1, CEACAM8, CFI, CHKA, CHST2, CX3CR1, DEFA4, EPHA3, FABP4, GALNT14, GJA1, HSPA1A, IL17RB, KCNJ16, LTF, MS4A3, PLBD1,
PPL, RAD51C, RPS6KA1, SERPINA1, SNAP25, TCFL5, TGFA
